Organism: Mus musculus
Source: Enrichr library SysMyo Muscle Gene Sets
Set type: genes differentially expressed in disease samples or models against controls
Resource: http://sys-myo.rhcloud.com/

Up-regulated or higher (13):
- Hopx (HOP homeobox)
- Tnnc1 (troponin C, cardiac/slow skeletal)
- Pglyrp1 (peptidoglycan recognition protein 1)
- Errfi1 (ERBB receptor feedback inhibitor 1)
- Rgl2 (ral guanine nucleotide dissociation stimulator-like 2)
- Lgals3 (lectin, galactose binding, soluble 3)
- Odf2 (outer dense fiber of sperm tails 2)
- Myl6b (myosin, light polypeptide 6B)
- Elovl5 (ELOVL fatty acid elongase 5)
- Peg3 (paternally expressed 3)
- Myl4 (myosin, light polypeptide 4)
- Tnnt2 (troponin T2, cardiac)
- Il11ra1 (interleukin 11 receptor subunit alpha 1)

Set: MGS36 Murine extraocular age112d mdx v ctl PMID 12874102
Study: PMID:12874102
